Organism: Homo sapiens
Source: Enrichr library Table Mining of CRISPR Studies
Set type: hits from tables of published CRISPR screens

Genes (31):
- EVPL (envoplakin)
- BAG3 (BAG cochaperone 3)
- C4A (complement C4A (Chido/Rodgers blood group))
- TBL1XR1 (TBL1X/Y related 1)
- PPARD (peroxisome proliferator activated receptor delta)
- PPA2 (inorganic pyrophosphatase 2)
- TRIM4 (tripartite motif containing 4)
- PPL (periplakin)
- CEP43 (centrosomal protein 43)
- XRN1 (5'-3' exoribonuclease 1)
- KIF15 (kinesin family member 15)
- MTMR12 (myotubularin related protein 12)
- COP1 (COP1 E3 ubiquitin ligase)
- HACL1 (2-hydroxyacyl-CoA lyase 1)
- GAPVD1 (GTPase activating protein and VPS9 domains 1)
- MIA3 (MIA SH3 domain ER export factor 3)
- DCPS (decapping enzyme, scavenger)
- CAVIN3 (caveolae associated protein 3)
- ACAA1 (acetyl-CoA acyltransferase 1)
- KPNA2 (karyopherin subunit alpha 2)
- PNPLA6 (patatin like domain 6, lysophospholipase)
- ITPR2 (inositol 1,4,5-trisphosphate receptor type 2)
- SCP2 (sterol carrier protein 2)
- PGRMC2 (progesterone receptor membrane component 2)
- ZBTB9 (zinc finger and BTB domain containing 9)
- ZPR1 (ZPR1 zinc finger)
- TBC1D2 (TBC1 domain family member 2)
- CRACR2B (calcium release activated channel regulator 2B)
- IGHG2 (immunoglobulin heavy constant gamma 2 (G2m marker))
- EIF5 (eukaryotic translation initiation factor 5)
- SPECC1L (sperm antigen with calponin homology and coiled-coil domains 1 like)

Gene list: Agonist rime pt ppar inverse, PMC6765110 (Table2)
Study: PMC6765110
